LJP006 HME1 3H-GDC-0941-1.11
Homo sapiens, Enrichr library LINCS L1000 Chem Pert

Set type: genes differentially expressed after treatment with a drug or compound
Resource: https://clue.io/

Up-regulated or higher (40):
DEPP1, CEBPD, MTSS1, PROM1, SCGB2A1, TMT1A, DUSP6, EGR1, FBN1, MAP7, LGR4, NPR3, TMEM47, AKR1C2, HSPA6, PLAAT4, TFPI, KLF9, DEFB1, SERPINA3, HBP1, SCGB1D2, PLAAT3, TSC22D3, AKR1C3,
TNFSF10, PEG3, ADD3, NUPR1, EFNA1, VNN1, MFAP5, IRS2, ACTG2, SULF1, ARID5B, PEG10, SCGB2A2, ZIC1, AKR1C1

Down-regulated or lower (44):
CXCL8, CDC25A, SPRR2B, MTERF3, COL6A1, KRT4, SATB1, CXCL14, S100A7, PHLDA2, PHLDA1, RGS4, INSM1, GLS, ADO, IGFBP4, RET, CDK5R1, PTGDS, MALL, RRS1, CEACAM5, CHGB, SLC7A1, CXCL13,
SPRR1A, MAT2A, IL1B, SERPINB2, PRSS3, SPRR3, PI3, PPIF, KRT13, CXCL12, FASTKD5, CHSY1, COL6A2, SNAP25, CEACAM7, SLC25A32, SLC20A1, CLCA4, JMJD6
